# Tryptophan

Organism: Homo sapiens
Source: Enrichr library LINCS L1000 Chem Pert Consensus Sigs
Set type: genes differentially expressed after treatment with a drug or compound
Resource: https://maayanlab.cloud/sigcom-lincs/#/Download

Up-regulated or higher (245):
ABAT, ABCG2, ACADVL, ACTN1, ADAT1, ADGRG6, ADH1B, ADIPOQ, ADRA2A, ADRB2, AFF1, AHNAK, AKAP12, AKR1B10, ALDH1A2, ALDH3A1, AMD1, AMOTL2, ANXA3, AREG, ARG2, ATP1B3, ATP2B4, ATP6V0E2, AZGP1,
BAZ1A, BEX1, BTAF1, CCNB2, CCNG2, CD36, CD99, CDC20, CDK19, CDK2AP1, CDKN1B, CDS1, CENPU, CFD, CHN1, CHPT1, CHRDL1, CLGN, CLMN, COG5, COG7, COL4A5, COL4A6, COL7A1, CRCT1,
CRYBG1, CSGALNACT1, CTPS1, CTSG, CXCL12, CYTH1, DAAM1, DDX21, DDX42, DENND4C, DHRS2, DLD, DLST, DMXL1, DPYSL2, DST, DUOX2, ECM1, EHBP1, ELOVL6, ENPP2, EPS8, ERBIN, F13A1, FABP4,
FAM111A, FERMT2, FHL1, FLNA, FLNB, FNBP1L, FRMD4B, GABBR1, GALNT12, GALNT7, GAS1, GAS7, GCNT3, GNAI1, GNAS, GOLM1, GPATCH8, GPC3, GPD1L, GREB1, GREM1, GULP1, HEPH, HIPK1, HMGB2,
HPGD, HSD11B2, HSD17B11, HSD17B4, IGFBP6, INAVA, INPP4B, IQGAP2, IRS1, JADE3, JMJD1C, KANK2, KLF4, KRT13, KRT81, KYNU, LAMB1, LPGAT1, LPP, MACF1, MAF, MAP4K5, MAP7, MEIS1, MFAP5,
MGLL, MLPH, MPRIP, MSMB, MTMR11, MYO5C, MYRF, NETO2, NID1, NKX3-1, NME4, NOTCH2, NOTCH2NLA, NR2F1, NRIP1, OGN, OSR2, PALLD, PBX1, PCGF2, PCNA, PCP4, PDGFC, PDK4, PDZRN3,
PHACTR2, PHACTR4, PIEZO1, PILRB, PIM1, PITX1, PKD2, PLA2G2A, PLAGL1, PLCB1, PLP1, PLSCR3, PNMA1, PON2, PRKCA, PSCA, PSD3, RAP1GAP, RASSF2, RBM26, RDH11, RHCG, RNF144A, ROCK2, RPL10,
RPS4Y1, RTN4, SCML1, SEC23A, SEMA3C, SERINC5, SERPINB2, SFRP1, SIAH2, SLC19A2, SMAD1, SMC1A, SMTN, SMURF1, SORBS1, SORBS3, SPATA20, SPINK1, SPOCK1, SPON2, SPRR3, SRC, SRPX, SRSF5, STAP2,
STK26, STK39, SUN1, SUPV3L1, TACC1, TACC2, TBX3, TCF4, TCN1, TFAP2C, TFF1, TFPI, THOC2, TIAM1, TIMP3, TIPARP, TJP2, TLE4, TLR4, TMEM43, TMPRSS2, TNFAIP2, TNFRSF10B, TNFRSF21, TP53I3,
TPPP3, TRIM16, TSC22D2, TSPAN15, TST, TUBA1A, UBE2A, UBE2E1, UPF3B, VAT1, VCAN, VCL, VGLL4, WASHC4, WLS, ZFP36L1, ZFP36L2, ZNF185, ZNF512B, ZNF750

Down-regulated or lower (242):
AIF1, ALOX5AP, ANOS1, APOC1, APOC2, AQP3, ARPC5L, ASCL1, ASS1, ATP5MC2, ATP6V1B2, ATP6V1G1, AUTS2, BACE2, BBOX1, BGN, BTG2, BTG3, C1QA, C1QB, C3AR1, C4BPA, CACNA2D2, CADM1, CALM3,
CASP1, CCL4, CCL5, CCL8, CCR5, CD163, CD320, CD3D, CD48, CD59, CD8A, CD9, CDH3, CDH6, CFB, CFI, CGA, CHI3L1, CHI3L2, CHMP4A, CHODL, CHRNA9, CHST1, CHST2, CLDN10,
CLEC2B, CLU, COL1A2, COL2A1, COL6A3, COMP, CP, CST7, CXCL11, CXCL13, CXCL14, CXCL9, CYB5R1, CYBB, CYP4B1, DCLK1, DDN, DENND2D, DOK5, EGR1, EIF3H, ENC1, EPCAM, EPHA3, EPHA4,
EVI2A, FABP7, FBXO3, FCER1G, FCGR3B, FOLR1, FPR1, GAL, GAREM1, GDPD5, GNLY, GPRC5C, GZMA, GZMB, GZMH, GZMK, HAMP, HBB, HDAC9, HOMER1, HOXC10, HP, HSPA8, ID4, IDO1,
IFI30, IFI44L, IFI6, IFIT1, IFIT2, IFIT3, IFITM1, IKBKE, IKZF1, IL2RB, IL7R, ISG15, ITGB1BP1, ITM2A, KCNJ15, KCNJ16, KCNJ2, KLRK1, KMO, KRT17, LAIR2, LAPTM4B, LAPTM5, LBH, LGALS3,
LRRN3, LSM1, LTF, LY96, LYN, LYPD1, MAFB, MAP3K7CL, MAPK13, MMP12, MMP7, MMP9, MNAT1, MRPL48, MRPS18B, MRPS2, MT1E, MT1F, NCALD, NELL2, NGRN, NKG7, NNMT, NPTX2, NRIP3,
OASL, OLFM1, OSMR, OXTR, P4HA1, PADI2, PAEP, PCDH17, PECR, PFDN4, PID1, PIPOX, PLAAT4, PLEKHM1, PLK1, POSTN, PPBP, PRDX4, PRF1, PTDSS1, PTGES, PTN, PTPN7, PTPRN2, PTS,
RAB14, RAB20, RBM34, RBP1, REEP5, RGS4, RIMBP2, RPA3, RPL36, RPS27L, RPS5, RRP8, RSAD2, RTP4, S100A11, S100A2, S100A8, SAMSN1, SAT1, SDF2L1, SELENOW, SERPINA1, SERPINI1, SESN1, SGPP1,
SH2D2A, SKAP1, SLAMF7, SLPI, SMYD2, SNAP25, SORL1, SPOCK2, SPRY2, SSR1, SST, ST6GALNAC5, STEAP3, TBCC, THBD, TIMP1, TLR2, TMEM176A, TMEM45A, TMEM70, TMT1A, TOMM20, TOX, TP63, TSPAN12,
TSPAN13, TTN, TUBA4A, TXNDC9, TXNL1, TYROBP, UAP1, UCP2, VAMP8, VTCN1, VWA5A, XCL1, ZMAT3, ZNF134, ZNF211, ZNF586, ZNF593
